Quetiapine-150 uM in DMSO-Rat-Primary rat hepatocytes-0.67d
Rattus norvegicus, Enrichr library DrugMatrix

Set type: genes differentially expressed in rat or human cells and tissues after a compound
Resource: https://ntp.niehs.nih.gov/drugmatrix/

Up-regulated or higher (304):
Uap1l1, Dnase2b, C1qbp, Fth1, Nme6, Cisd3, Anpep, Mtdh, Hbs1l, RGD1565157, Ybx3, Pts, Banf1, Map3k12, Cyp26b1, Med1, Thada, Msmo1, Pmm2, Pdrg1, Rps3a, Eif4ebp1, Phb2, Hspa5, Abcf1,
Eef1g, Lars1, Eif4g2, Lamtor3, Gsta2, Ppp1r15a, Rbm25l1, Wdfy1, Map2k1, Cyp2c11, Tor1aip1, Papola, Popdc2, Anapc11, Plin3, Psat1, Plk2, Wbp2, Acsl4, Ccdc47, Cldnd1, Ibsp, Dpm2, Hbp1, Mtor,
RGD1563521, Nxt1, Inhbe, Gfer, Cdc42, Abcc2, Zwint, Ccng1, Cyp2c6, Abi1, Timm13, Dstn, Ndrg1, Jtb, Tubb5, Rpl29, Rpl10, Anxa5, Ran, Timcc, Ubl4a, Itgb1, Cacul1, Atp5po, Agt,
Atf3, Casp7, Creg1, Yars1, Anxa2, Hspb8, Etf1, Tmed7, Osbp, Oser1, Nbn, Cox5a, Fkbp1a, Idi1, Tmem254, Atp6v1f, Rpl10a, Rexo2, Cyp51, Glrx3, Rack1, Nsdhl, Acox1, Mvd, Gars1,
Sdcbp, Commd9, Hspa8, Rpl23, Atp6v0b, Rnh1, G0s2, Papolb, Tmem256, Iars1, Isg20l1, Plaa, Manba, Ppp2r1b, Pelo, Acly, Ifrd1, Grhpr, Slc7a9, Paics, Sc5d, Tuba1b, Ahcy, Pon1, Hmgcs1,
Map2k5, Tmem147, RGD1561181, P4hb, Nlgn2, Tceal9, Slc48a1, Eif2s1, Gdf15, Plpp5, Pgap2, Mrpl9, Kdelr2, Mat2b, Mthfd2, Ipo4, Wdr12, Phlda3, Optn, Casp4, Tpp1, Lamp2, Eef1b2, Hmox1, Klf4,
Lgals3, Prph, Litaf, Cyp3a23-3a1, Atp6v1c1, Stk10, Utp3, Nr0b2, Hnrnpf, Rsad2, Srm, Shmt2, Btf3, Hrg, Stx4, Exosc4, Slc17a5, Serpina3m, Slpi, Gpnmb, Sgta, Txndc12, Cnppd1, Pdcd6, Steap3,
Kti12, Atp6v1a, Vegfb, Gdi2, Azgp1, Psme3, Psmc2, Stbd1, Nudc, Yme1l1, Stmn1, Tsc22d2, Desi2, LOC100912041, Rps7-ps20, Slc3a2, Klf6, Npm1, Rpl6, Rab8b, Mapk6, Lypla2, Mag, Sars1, Ldha,
Slc2a1, Mecp2, Ces1c, Rbm3, Psmc1, Dennd5a, Sephs2, Nap1l1, Atp5mc1, Ppif, Sert1, Gripap1, Rps10, Lmbrd1, C17h6orf62-ps1, Pmvk, Cycs, Rpl39, Gtpbp2, Nupr1, Cth, P2ry2, Ccdc86, Vps25, Nedd8,
Rhoa, Adh1c, Commd6, Tsn, Hsd3b7, Nme2, Fetub, Pgam1, Hadhb, Abcc4, C9, Dot1l, Tmbim6, Grn, Lamtor1, Atp6v1h, Lamp1, Eif3a, Ntmt1, Cops4, Wbp1l, Ybx1, Fads3, Erlin1, Polr2i,
Tecpr1, Spcs3, Eif2s2, Eif4a1, Lcn2, Mrpl17, Nsa2, Dnajc3, G6pd, Apoc1, Tap1, Rps17, Glmp, Npc2, Acy1, Tpt1, Rpl12, Asns, Ctsl, Dpp7, Cfl1, Apoa5, Bach1, Gadd45a, Tprg1l,
Slc35f5, Dgat2, Qki, Chst10, Mrto4, Bckdhb, Ddx24, Odc1, Adora3, Psmd2, Dsp, Vdac2, Slc7a5, Rps6, Orm1, Slc16a1, Ap1ar, Gpat4, Mrps5, Atp2b1, Rps5, Bri3, Gabarap, Minpp1, Pgk1,
Pcna, Ube2g1, Yae1, Atp5mc2

Down-regulated or lower (296):
Prdx1, Proc, Wfdc2, Rbm10, Osgin1, Psmb9, Tpm4, Mal2, Tmem205, Auh, Pkdcc, Akr7a3, Slc22a18, Sod2, Enpp3, Ube2z, Vangl1, Copb2, Glod4, Ankrd13c, Psmb3, Ei24, Mtarc2, Ttc13, Ssr2,
Atp5f1a, Lamtor2, Rab11a, Sult1a1, Ca3, Psma6, Apoa1, Sod1, Reln, Psmb10, Lurap1l, Snrpb, Cidea, Pecr, Fabp7, Gda, Palm2akap2, Gypc, Bsg, Srd5a1, Rps19, Pcbp1, Yipf1, Rbp1, Tsen34,
Mgat1, Dhrs1, Mdh2, Vegfa, Selenof, Tspan31, Cxcl9, Ldhal1, Tes, Tardbp, Ptgr1, Hmgn3, Hmgn1, Sar1b, Tram1, Ube2l6, Psma2, Usp5, Ptpn11, Adi1, Dync1li2, Gstm1, Gsta3, Zfand6, Snx3, Tgif1,
Vdac3, Bnip3l, UGT1A6, Sub1, Nqo1, Hspe1, Dnpep, Rbis, Prdx4, Ppdpf, Glul, Calm3, Pnrc1, Ttn, Rpsa, Plpp2, Psme2, Nfe2l2, Ndufa5, Myadm, Eif2b4, Acads, Rps20, Gnb1, LOC120101643,
Apoe, Slc4a4, Nap1l4, Dram2, Nme3, Arhgap8, Depp1, C4bpa, Cpb2, Acaa2, Atp5f1d, Mxd4, Avpr1a, Dpp4, Vtn, Nipsnap3a, Hdhd5, Cxcl11, Asgr1, Dnaja2, C13h1orf115, Tceal8, Rps11, Sox4, Urah,
Arf4, Selenbp1, Ninj1, Glyatl2, Ndufa3, Rhoc, Rnf5, Tcp1, Cldn3, Slc40a1, Sh3bgr, Gc, Kdelr1, Cyp2c22, LOC100910973, Diaph1, Parp16, Hp, Cdh1, Serpina10, Selenop, Serpinb9, Rraga, Arl6ip5, Snw1,
F10, Sptbn1, Creld2, Tsc22d1, Tpd52l2, Slc22a1, Sec11a, Stmp1, Pnp, Dusp3, Lsr, Cyb5a, Ethe1, Rnf130, Apcs, Mpnd, Mrps31, Ephx1, Ddx54, Mrps33, Tagln, Atp5f1c, Vmp1, Mrps12, Irf1,
Agrn, Tspan3, Fkbp11, Rarres2, Cxcl1, Mrps14, Hadh, Mpc1, Clu, Akr1a1, Cops9, Bcap31, RGD1564906, Comt, Uba2, Slain2, Wdr1, Khk, Txn1, Apoa2, Bcas2, Trir, Cstb, Msrb1, Tagln2,
Serping1, Decr1, Micos10, F5, S100a16, Atp5mc3, Psma4, Tm4sf4, C2, Snrnp27, Slc16a3, Rnf128, Gbe1, Ebpl, Ugdh, Psma5, Ppfibp1, Tmem14c, Stap2, Cfi, Cyp1a2, Mrps7, Tgoln2, Aldh3a2, Bmp1,
Epcam, Ndufb11, Serpina3n, Ccl2, Nrep, Tmem176a, Tmem134, Babam2, Cox7a2l, Csrp1, Herc4, Pkp2, Uqcrh, Hnrnpm, Itm2c, Hcfc1r1, Alb, Tmem223, Mrps35, Mrfap1, Mrpl16, Pdlim1, Dync1i2, Cib1, Immt,
Acadl, C4bpb, Coa5, Tgm2, Gstt3, Cxcl16, Calm2, Hprt1, Cnp, Trap1, Tst, Carhsp1, Mfge8, Sqor, Psmb4, Adtrp, HSD3B, Spp2, Gstp1, Rab5if, Vps9d1, Btg2, Tmed9, Myh9, LOC100125365,
Cavin3, Acadvl, Cp, Sdf2l1, Rps8, Mif, Cr1l, LOC685548, Rnase4, Cideb, Gclc, Ppp2cb, Mgmt, Cd302, Ubl3, Pah, Psma1, Fam162a, Rbbp7, A2m
